Gene list: CPC004 HA1E 24H-nafronyl oxalate-10.0
Species: Homo sapiens
Database: Enrichr library LINCS L1000 Chem Pert
Set type: genes differentially expressed after treatment with a drug or compound
Resource: https://clue.io/

Up-regulated or higher (51):
- ABCD3 (ATP binding cassette subfamily D member 3)
- AMDHD2 (amidohydrolase domain containing 2)
- AOAH (acyloxyacyl hydrolase)
- APOC4 (apolipoprotein C4)
- ARHGEF6 (Rac/Cdc42 guanine nucleotide exchange factor 6)
- ARID5B (AT-rich interaction domain 5B)
- ARIH1 (ariadne RBR E3 ubiquitin protein ligase 1)
- ARMC6 (armadillo repeat containing 6)
- ASGR2 (asialoglycoprotein receptor 2)
- BRCA2 (BRCA2 DNA repair associated)
- C11orf71 (chromosome 11 open reading frame 71)
- CASP6 (caspase 6)
- CD33 (CD33 molecule)
- CDK13 (cyclin dependent kinase 13)
- CLCNKB (chloride voltage-gated channel Kb)
- CPOX (coproporphyrinogen oxidase)
- CYTH1 (cytohesin 1)
- DDX10 (DEAD-box helicase 10)
- DGCR6L (DiGeorge syndrome critical region gene 6 like)
- DHRS7 (dehydrogenase/reductase 7)
- DHRS7B (dehydrogenase/reductase 7B)
- DKFZP434A062 (uncharacterized LOC26102)
- DTX2 (deltex E3 ubiquitin ligase 2)
- DUSP7 (dual specificity phosphatase 7)
- ERG (ETS transcription factor ERG)
- HEXB (hexosaminidase subunit beta)
- HNRNPA3 (heterogeneous nuclear ribonucleoprotein A3)
- IFNW1 (interferon omega 1)
- KCND3 (potassium voltage-gated channel subfamily D member 3)
- KCNH6 (potassium voltage-gated channel subfamily H member 6)
- KERA (keratocan)
- NRG1 (neuregulin 1)
- NTRK2 (neurotrophic receptor tyrosine kinase 2)
- OR7A5 (olfactory receptor family 7 subfamily A member 5)
- PAX8 (paired box 8)
- PGAM1 (phosphoglycerate mutase 1)
- PGGT1B (protein geranylgeranyltransferase type I subunit beta)
- PPP1R7 (protein phosphatase 1 regulatory subunit 7)
- PTPN21 (protein tyrosine phosphatase non-receptor type 21)
- RAMP2 (receptor activity modifying protein 2)
- RNMT (RNA guanine-7 methyltransferase)
- RPS6KB1 (ribosomal protein S6 kinase B1)
- RTN3 (reticulon 3)
- SLC14A2 (solute carrier family 14 member 2)
- SLC5A6 (solute carrier family 5 member 6)
- SMYD3 (SET and MYND domain containing 3)
- SPICE1 (spindle and centriole associated protein 1)
- TGM2 (transglutaminase 2)
- TNFRSF11B (TNF receptor superfamily member 11b)
- TRIM13 (tripartite motif containing 13)
- XBP1 (X-box binding protein 1)

Down-regulated or lower (55):
ARHGAP22, BDH2, ART1, IDH1, CASKIN2, SFRP1, ALDH9A1, ASAP3, ATP5PF, PTMA, PDE4DIP, CIZ1, GNAT1, NR3C1, AKAP13, EP300, CDC14B, EDA2R, HAVCR1, RPA1, ARHGAP19, RGS5, DR1, PLXNA1, IGFBP1,
CTBP2, L1CAM, RREB1, REEP4, CDH4, CDK16, AQP1, CYP2E1, KCNA2, SPINK2, CLEC1B, XK, DTNA, EFHD1, SOX11, CYSLTR2, PPP1R14B, ADSL, STAMBP, ALDOA, GPC4, DICER1, BEX4, NR4A2, NPEPL1,
RNH1, CD164, CLTA, CROCCP3, ESRRA
